# CPC013 PC3 24H-BRD-K68202742 (trichostatin a)-10.0

Organism: Homo sapiens
Source: Enrichr library LINCS L1000 Chem Pert
Set type: genes differentially expressed after treatment with a drug or compound
Resource: https://clue.io/

Up-regulated or higher (81):
- NPAS2 (neuronal PAS domain protein 2)
- DTNA (dystrobrevin alpha)
- NOTCH1 (notch receptor 1)
- L1CAM (L1 cell adhesion molecule)
- NFKB2 (nuclear factor kappa B subunit 2)
- MAP2K2 (mitogen-activated protein kinase kinase 2)
- CHRDL1 (chordin like 1)
- MELK (maternal embryonic leucine zipper kinase)
- ATP6V0A2 (ATPase H+ transporting V0 subunit a2)
- NRSN2 (neurensin 2)
- CDK13 (cyclin dependent kinase 13)
- MT1G (metallothionein 1G)
- ZNF816 (zinc finger protein 816)
- KIF18B (kinesin family member 18B)
- PIGF (phosphatidylinositol glycan anchor biosynthesis class F)
- CMPK1 (cytidine/uridine monophosphate kinase 1)
- APOOL (apolipoprotein O like)
- PMPCA (peptidase, mitochondrial processing subunit alpha)
- HAVCR1 (hepatitis A virus cellular receptor 1)
- NR0B1 (nuclear receptor subfamily 0 group B member 1)
- GTF2E2 (general transcription factor IIE subunit 2)
- DYRK2 (dual specificity tyrosine phosphorylation regulated kinase 2)
- PTK2B (protein tyrosine kinase 2 beta)
- CPNE3 (copine 3)
- APMAP (adipocyte plasma membrane associated protein)
- LINC00115 (long independently transcribed non-coding RNA 115)
- DICER1 (dicer 1, ribonuclease III)
- PTPRF (protein tyrosine phosphatase receptor type F)
- HSPH1 (heat shock protein family H (Hsp110) member 1)
- EDDM3B (epididymal protein 3B)
- PNLIPRP2 (pancreatic lipase related protein 2 (gene/pseudogene))
- SLC2A6 (solute carrier family 2 member 6)
- PNP (purine nucleoside phosphorylase)
- NCR3 (natural cytotoxicity triggering receptor 3)
- ISYNA1 (inositol-3-phosphate synthase 1)
- ATP6AP2 (ATPase H+ transporting accessory protein 2)
- CCND2 (cyclin D2)
- EP400 (E1A binding protein p400)
- HUS1 (HUS1 checkpoint clamp component)
- TMEM230 (transmembrane protein 230)
- ATXN10 (ataxin 10)
- NAXD (NAD(P)HX dehydratase)
- GOLGA1 (golgin A1)
- SLC5A6 (solute carrier family 5 member 6)
- ST3GAL6 (ST3 beta-galactoside alpha-2,3-sialyltransferase 6)
- NPAS1 (neuronal PAS domain protein 1)
- RAP2A (RAP2A, member of RAS oncogene family)
- ITGB3 (integrin subunit beta 3)
- IL6ST (interleukin 6 cytokine family signal transducer)
- CEP85 (centrosomal protein 85)
- CLDN18 (claudin 18)
- APOE (apolipoprotein E)
- HLA-DRA (major histocompatibility complex, class II, DR alpha)
- CCND1 (cyclin D1)
- MIS18A (MIS18 kinetochore protein A)
- NR2F6 (nuclear receptor subfamily 2 group F member 6)
- BRD3OS (BRD3 opposite strand)
- SMC1A (structural maintenance of chromosomes 1A)
- RUFY3 (RUN and FYVE domain containing 3)
- CERS4 (ceramide synthase 4)
- REX1BD (required for excision 1-B domain containing)
- RAB3GAP2 (RAB3 GTPase activating non-catalytic protein subunit 2)
- MCTP1 (multiple C2 and transmembrane domain containing 1)
- EDA (ectodysplasin A)
- DSG2 (desmoglein 2)
- CTRB2 (chymotrypsinogen B2)
- CA5BP1 (carbonic anhydrase 5B pseudogene 1)
- RARB (retinoic acid receptor beta)
- BFSP2 (beaded filament structural protein 2)
- CORO1A (coronin 1A)
- ZNF586 (zinc finger protein 586)
- MTMR7 (myotubularin related protein 7)
- NEU2 (neuraminidase 2)
- SPP1 (secreted phosphoprotein 1)
- BEX4 (brain expressed X-linked 4)
- PMVK (phosphomevalonate kinase)
- MRPL24 (mitochondrial ribosomal protein L24)
- IGFBP1 (insulin like growth factor binding protein 1)
- GADD45A (growth arrest and DNA damage inducible alpha)
- NBR1 (NBR1 autophagy cargo receptor)
- MEIS3P1 (Meis homeobox 3 pseudogene 1)

Down-regulated or lower (62):
- AASDHPPT (aminoadipate-semialdehyde dehydrogenase-phosphopantetheinyl transferase)
- AMACR (alpha-methylacyl-CoA racemase)
- APAF1 (apoptotic peptidase activating factor 1)
- APOC4 (apolipoprotein C4)
- ARL4C (ARF like GTPase 4C)
- ASGR2 (asialoglycoprotein receptor 2)
- ATP6V0A4 (ATPase H+ transporting V0 subunit a4)
- ATP6V1C1 (ATPase H+ transporting V1 subunit C1)
- AXIN1 (axin 1)
- BABAM2 (BRISC and BRCA1 A complex member 2)
- BICD2 (BICD cargo adaptor 2)
- BLK (BLK proto-oncogene, Src family tyrosine kinase)
- BMP7 (bone morphogenetic protein 7)
- BOP1 (BOP1 ribosomal biogenesis factor)
- BRCA2 (BRCA2 DNA repair associated)
- C9 (complement C9)
- CAD (carbamoyl-phosphate synthetase 2, aspartate transcarbamylase, and dihydroorotase)
- CAPNS1 (calpain small subunit 1)
- CAPRIN1 (cell cycle associated protein 1)
- CBLB (Cbl proto-oncogene B)
- CD209 (CD209 molecule)
- CHCHD7 (coiled-coil-helix-coiled-coil-helix domain containing 7)
- CHIC2 (cysteine rich hydrophobic domain 2)
- CNOT7 (CCR4-NOT transcription complex subunit 7)
- CNTLN (centlein)
- COA1 (cytochrome c oxidase assembly factor 1)
- COMMD4 (COMM domain containing 4)
- DAXX (death domain associated protein)
- DEGS1 (delta 4-desaturase, sphingolipid 1)
- DICER1 (dicer 1, ribonuclease III)
- DNASE2 (deoxyribonuclease 2, lysosomal)
- EFNA4 (ephrin A4)
- EHBP1 (EH domain binding protein 1)
- FBLN2 (fibulin 2)
- FERMT2 (FERM domain containing kindlin 2)
- FOXD2 (forkhead box D2)
- GAPDH (glyceraldehyde-3-phosphate dehydrogenase)
- GFI1B (growth factor independent 1B transcriptional repressor)
- GLOD4 (glyoxalase domain containing 4)
- GMIP (GEM interacting protein)
- HNRNPH2 (heterogeneous nuclear ribonucleoprotein H2)
- HNRNPH3 (heterogeneous nuclear ribonucleoprotein H3)
- IARS2 (isoleucyl-tRNA synthetase 2, mitochondrial)
- LINC00574 (long independently transcribed non-coding RNA 574)
- MYBL2 (MYB proto-oncogene like 2)
- NTRK2 (neurotrophic receptor tyrosine kinase 2)
- NUS1P3 (NUS1 pseudogene 3)
- OXCT1 (3-oxoacid CoA-transferase 1)
- PLXNA1 (plexin A1)
- POLR1HASP (POLR1H antisense, pseudogene)
- PTPRK (protein tyrosine phosphatase receptor type K)
- QTMAN (queuosine-tRNA mannosyltransferase)
- RECK (reversion inducing cysteine rich protein with kazal motifs)
- SIKE1 (suppressor of IKBKE 1)
- SLC25A46 (solute carrier family 25 member 46)
- TCERG1 (transcription elongation regulator 1)
- TMA16 (translation machinery associated 16 homolog)
- TOP2A (DNA topoisomerase II alpha)
- UBE3B (ubiquitin protein ligase E3B)
- ZC2HC1C (zinc finger C2HC-type containing 1C)
- ZNF839 (zinc finger protein 839)
- ZRSR2 (zinc finger CCCH-type, RNA binding motif and serine/arginine rich 2)
